Gene set: LJP009 MCF7 24H-SB-239063-0.37
Species: Homo sapiens
Database: Enrichr library LINCS L1000 Chem Pert
Set type: genes differentially expressed after treatment with a drug or compound
Resource: https://clue.io/

Up-regulated or higher (36):
- ACOT9 (acyl-CoA thioesterase 9)
- AK4 (adenylate kinase 4)
- ANXA3 (annexin A3)
- CEACAM1 (CEA cell adhesion molecule 1)
- DCT (dopachrome tautomerase)
- DDIT4 (DNA damage inducible transcript 4)
- G0S2 (G0/G1 switch 2)
- GDF15 (growth differentiation factor 15)
- GSTM3 (glutathione S-transferase mu 3)
- MBNL2 (muscleblind like splicing regulator 2)
- MID1 (midline 1)
- MLANA (melan-A)
- MMD (monocyte to macrophage differentiation associated)
- MT2A (metallothionein 2A)
- MX2 (MX dynamin like GTPase 2)
- PHKA1 (phosphorylase kinase regulatory subunit alpha 1)
- PI3 (peptidase inhibitor 3)
- PMEL (premelanosome protein)
- PRG2 (proteoglycan 2, pro eosinophil major basic protein)
- PTP4A2 (protein tyrosine phosphatase 4A2)
- QPCT (glutaminyl-peptide cyclotransferase)
- RHOB (ras homolog family member B)
- RPS4Y1 (ribosomal protein S4 Y-linked 1)
- RPS5 (ribosomal protein S5)
- RRP12 (ribosomal RNA processing 12 homolog)
- S100P (S100 calcium binding protein P)
- SERPINB1 (serpin family B member 1)
- SERPINB2 (serpin family B member 2)
- SERPINB9 (serpin family B member 9)
- SLC2A10 (solute carrier family 2 member 10)
- SPINK5 (serine peptidase inhibitor Kazal type 5)
- SRPX (sushi repeat containing protein X-linked)
- TESC (tescalcin)
- TYR (tyrosinase)
- TYRP1 (tyrosinase related protein 1)
- WEE1 (WEE1 G2 checkpoint kinase)

Down-regulated or lower (25):
MBOAT7, LDHB, DHRS11, KRT17, BGN, CDS1, IGHM, RBM15B, NIT1, G6PD, GRB14, MET, CLU, PDLIM1, RGS5, NLGN4X, GRWD1, SCARA3, GATA3, ZCCHC14, PTK2, CFH, POSTN, PLK1, EFEMP1
